# CPC006 MCF7 6H-mw-a1-12-10.0

Organism: Homo sapiens
Source: Enrichr library LINCS L1000 Chem Pert
Set type: genes differentially expressed after treatment with a drug or compound
Resource: https://clue.io/

Up-regulated or higher (24):
ASMTL, CDC40, CYP2R1, DBP, DCLK1, DICER1, ERLIN1, FAM234B, HEMK1, HSP90B1, HSPH1, IGHM, ITGB2, KERA, MAU2, MELK, MOG, NPR1, P2RY13, PRY, PTK2B, SH3BP5, SYNGR3, TNFRSF11B

Down-regulated or lower (12):
APOE, CHRNA3, CMPK1, CPNE3, CTNNA1, DPT, IFI44L, NRP1, PLEKHH3, PPIG, PREPL, RAB31
